Organism: Homo sapiens
Source: Harmonizome dataset Tahoe Therapeutics Tahoe 100M Perturbation Atlas
Set type: drug perturbation
Association: gene-drug perturbation associations by differential expression of gene following drug perturbation
Measurement: gene expression by RNA-seq

Increased expression (100):
FTH1 FLNB TMSB4X PLEC PODXL MYH9 FLNA HSPG2 EEF2 LAMA5 MSN TMSB10 RPL7A EHBP1L1 PCDH1 LAMC2 B2M IGFBP6 SLCO4A1 NDRG1 CALR PALM2AKAP2 SMAD3 MT2A CEMIP
BCL2L1 NCOR2 SF3A1 ADM MEGF6 ITGA3 HLA-B EPHA2 TINAGL1 KCNMA1 NAV2 JAG1 NTSR1 RPL3 TPM3 SRRM2 APLP2 ITGB4 PTMA MPRIP BHLHE40 CAPRIN2 C1D PPP1R15A ACTG1
SDC4 CEP250 LMNA AMOTL1 COL17A1 MAP4K4 MCL1 RPS3 BLCAP APP POLR2A MUC5AC HLA-A TNS4 ATP2B4 EFHD2 RIN2 DOCK5 MACF1 LUZP1 ANO1 HLA-C RPS17 ITPR3 RPL13A
FOSL1 SLC6A6 SOX13 RPL19 DHRS3 VEGFA ID1 RPL37A PPP1R18 QSOX1 SLC35F3 MKI67 PLEKHA4 RPL23 SUPT5H LAMC1 SLK PLEKHG5 TNIP1 TGM2 MYL6 HSPA8 DNAJC5 TSPAN3 CDKN2A

Decreased expression (100):
- CD55 (CD55 molecule (Cromer blood group))
- HSPA5 (heat shock protein family A (Hsp70) member 5)
- GAPDH (glyceraldehyde-3-phosphate dehydrogenase)
- ERO1A (endoplasmic reticulum oxidoreductase 1 alpha)
- MEF2A (myocyte enhancer factor 2A)
- TIMP3 (TIMP metallopeptidase inhibitor 3)
- CAV1 (caveolin 1)
- ATP1B1 (ATPase Na+/K+ transporting subunit beta 1)
- H1-0 (H1.0 linker histone)
- ERC2 (ELKS/RAB6-interacting/CAST family member 2)
- CANX (calnexin)
- NAMPT (nicotinamide phosphoribosyltransferase)
- ANXA1 (annexin A1)
- RBM39 (RNA binding motif protein 39)
- ARFGEF2 (ARF guanine nucleotide exchange factor 2)
- KDM3A (lysine demethylase 3A)
- SEC31A (SEC31 homolog A, COPII component)
- IRF2BP2 (interferon regulatory factor 2 binding protein 2)
- TPT1 (tumor protein, translationally-controlled 1)
- SAMD9 (sterile alpha motif domain containing 9)
- STC1 (stanniocalcin 1)
- DPYD (dihydropyrimidine dehydrogenase)
- RICTOR (RPTOR independent companion of MTOR complex 2)
- ARL6IP1 (ARL6 interacting reticulophagy regulator 1)
- HSP90B1 (heat shock protein 90 beta family member 1)
- DSTN (destrin, actin depolymerizing factor)
- UBE2V1 (ubiquitin conjugating enzyme E2 V1)
- FOXP1 (forkhead box P1)
- IL1RAPL1 (interleukin 1 receptor accessory protein like 1)
- SCD (stearoyl-CoA desaturase)
- RLF (RLF zinc finger)
- GOLGA4 (golgin A4)
- RPLP0 (ribosomal protein lateral stalk subunit P0)
- MARCHF6 (membrane associated ring-CH-type finger 6)
- SDCBP (syndecan binding protein)
- STAU1 (staufen double-stranded RNA binding protein 1)
- TMEM123 (transmembrane protein 123)
- RPS24 (ribosomal protein S24)
- VDAC1 (voltage dependent anion channel 1)
- LDHA (lactate dehydrogenase A)
- FNDC3A (fibronectin type III domain containing 3A)
- JMJD1C (jumonji domain containing 1C)
- NAP1L1 (nucleosome assembly protein 1 like 1)
- IARS1 (isoleucyl-tRNA synthetase 1)
- CUL4B (cullin 4B)
- ARID4B (AT-rich interaction domain 4B)
- AP3B1 (adaptor related protein complex 3 subunit beta 1)
- SBF2 (SET binding factor 2)
- PARP14 (poly(ADP-ribose) polymerase family member 14)
- TXNRD1 (thioredoxin reductase 1)
- CTNNA1 (catenin alpha 1)
- RAB1A (RAB1A, member RAS oncogene family)
- LNPEP (leucyl and cystinyl aminopeptidase)
- NF1 (neurofibromin 1)
- RAI14 (retinoic acid induced 14)
- CSE1L (chromosome segregation 1 like)
- KDM5B (lysine demethylase 5B)
- COPB1 (coat protein complex I subunit beta 1)
- RBPJ (recombination signal binding protein for immunoglobulin kappa J region)
- TAF1D (TATA-box binding protein associated factor, RNA polymerase I subunit D)
- S100A10 (S100 calcium binding protein A10)
- LMAN1 (lectin, mannose binding 1)
- RPS6KA3 (ribosomal protein S6 kinase A3)
- MBNL2 (muscleblind like splicing regulator 2)
- DENND4C (DENN domain containing 4C)
- NUCKS1 (nuclear casein kinase and cyclin dependent kinase substrate 1)
- ARF1 (ARF GTPase 1)
- IFIT2 (interferon induced protein with tetratricopeptide repeats 2)
- ZEB1 (zinc finger E-box binding homeobox 1)
- UFM1 (ubiquitin fold modifier 1)
- TRAM1 (translocation associated membrane protein 1)
- RPS25 (ribosomal protein S25)
- TRA2A (transformer 2 alpha homolog)
- QKI (QKI, KH domain containing RNA binding)
- RTN3 (reticulon 3)
- CD44 (CD44 molecule (IN blood group))
- NPEPPS (aminopeptidase puromycin sensitive)
- TAX1BP1 (Tax1 binding protein 1)
- ESYT2 (extended synaptotagmin 2)
- RPS21 (ribosomal protein S21)
- UBE2H (ubiquitin conjugating enzyme E2 H)
- FNDC3B (fibronectin type III domain containing 3B)
- NR3C1 (nuclear receptor subfamily 3 group C member 1)
- TKT (transketolase)
- PJA2 (praja ring finger ubiquitin ligase 2)
- NEK7 (NIMA related kinase 7)
- MBNL1 (muscleblind like splicing regulator 1)
- COG5 (component of oligomeric golgi complex 5)
- CAPZA1 (capping actin protein of muscle Z-line subunit alpha 1)
- RPL27A (ribosomal protein L27a)
- MT1X (metallothionein 1X)
- ITCH (itchy E3 ubiquitin protein ligase)
- PDIA3 (protein disulfide isomerase family A member 3)
- HYCC2 (hyccin PI4KA lipid kinase complex subunit 2)
- GNB1 (G protein subunit beta 1)
- PDE4D (phosphodiesterase 4D)
- SEPTIN7 (septin 7)
- FHIP1A (FHF complex subunit HOOK interacting protein 1A)
- DLG1 (discs large MAGUK scaffold protein 1)
- TFG (trafficking from ER to golgi regulator)

Set: Mebendazole_Hs 766T
Mebendazole perturbation in Hs 766T cell line (Tahoe Therapeutics)
